Gene list: Rsk2-Regulated Signature Associates Er GSE99707 1
Species: Homo sapiens
Database: Enrichr library RNAseq Automatic GEO Signatures Human
Study: GSE99707
Set type: genes differentially expressed between conditions of a GEO RNA-seq study

Up-regulated or higher (250):
CA5B, KLHL13, ST6GALNAC2, CUEDC1, PCDH7, GGCT, KALRN, PLEKHA6, CLSTN3, CENPB, LRRC8A, EPS8L1, SOX3, KDELR3, TMCC3, GRIK2, RASGEF1B, ZNF516, DEPTOR, KIT, LRRC10B, DNAAF1, MID1, FIBCD1, ELP3,
RAB27B, BMP7, GALNT7, UCP2, EPHA7, PPP1R3D, CADPS2, PLPPR2, LRATD1, SCCPDH, RAB3D, DNAJC22, VWA7, LMBR1, MAP2, TMTC2, MIR1199, ANK3, ZNF467, ARID3A, PKP1, ARHGEF16, LIPH, PCED1A, NTSR1,
EVL, GOLM1, KNDC1, SPRR1B, CITED4, AKR1C2, MFSD6, ARRDC4, SEMA3F, CYB5A, MAGED1, ATP2A3, NPDC1, ADCY6, ZER1, SULF2, C18orf32, TCAF1, MEIS1, PLD1, ASPH, IER3IP1, C1orf226, AGR3, EML1,
GNA14, MARCKS, CRNKL1, ICOSLG, DEGS2, BCAS1, PARM1, CXADR, SACK1B, SLC43A2, ST8SIA4, KIAA1328, SPRR3, NLGN2, BBLN, TNFRSF19, GALNT12, RERG, ELP2, MTURN, CCN3, LYPD3, CRYBG3, CLIC3, GLRA3,
CASKIN1, NFIX, CPE, HIPK2, NTN1, PIGN, TSPAN3, SOX9, EFR3B, RRBP1, COX6C, RNF32, ALDH5A1, GPR153, SPTSSA, SLC2A4RG, PRKD2, IGFBP5, TRIQK, FGF12, STRADA, GP1BB, ZNF804B, SACK1E, AL513122.2,
PALM, CD109, SYBU, SCAMP2, SPDEF, ID2, KIF1A, ALCAM, SLC48A1, S100A14, FBXL17, TWSG1, VAV3, TNFRSF11B, SDR16C5, TYRP1, GALNT1, ENPP1, PYGB, RGS22, PPDPF, HS3ST5, CEMIP, INAVA, PHLDB3,
ABCA12, SLCO3A1, NECTIN4, EPG5, SLC1A1, BMP5, ANXA1, C6orf132, AGR2, NHERF2, BMP4, ITM2C, RNF43, EMB, CERCAM, PABPC4L, IFIH1, MIPEP, ERMP1, DNAJA4, SDC2, SLC35C1, SLC39A6, CANT1, NECTIN2,
MT2A, KLHL4, H2AJ, SEPTIN5, PTK7, ACOT7, CA8, SLC6A14, GUCY1B1, DDRGK1, CLTCL1, TMEM205, CRIP2, HS3ST3A1, PTGER4, TIPE3, C12orf60, SLC24A3, BRINP3, SYCP2, PNKD, PARP8, SCUBE2, FZD1, ALDH3B2,
PARD6G, GCA, FAXDC2, HS3ST3B1, UGT2B17, KREMEN2, DMP1, PLEKHH3, C14orf132, SHC4, NR2F2, BICDL1, TFF3, CALCOCO2, OTOGL, PKHD1L1, HMCN1, UPK3BL1, ITPRID2, MSX2, ZNF750, MUCL1, BLVRA, IMPACT, NEO1,
ZBTB4, PDCD4, ERBB4, SLITRK1, GJB2, ENTPD2, TBC1D9, SASH1, PALM2AKAP2, PRR15L, PCDH10, TSPAN13, LMTK3, LMAN1, NAALADL2, CH507-9B2.1, SOX2, SERINC5, WDR7, MAML2, CAPN5, SLC16A14, TMEM150C, MOCOS, MAOA

Down-regulated or lower (250):
AC009065.1, ACKR3, ACSL4, ACTG2, ACTN1, ACTR3, ADGRL1, ADM, ADPRHL1, AFF3, AHNAK2, AJUBA, AKAP12, ALDH7A1, ANKRD13A, ANKRD18B, ANTXR1, ANXA3, APEH, ARPP21, ARRB1, ASAP1, ASNS, ASS1, ATP2B1,
B3GNT3, BAG1, BAMBI, BCAS3, BCL2A1, BHLHE41, BMAL2, BMERB1, BTC, CAVIN1, CBFA2T3, CCN1, CCN5, CCNY, CDC16, CDYL2, CENPV, CGB5, CLDN1, CLMP, CNN2, COL12A1, CORO2B, COTL1, CPM,
CSGALNACT2, CTSZ, DDX60L, DEGS1, DIO2, DNER, DOCK10, DUSP7, EFNB2, EHD2, ELOVL2, EPHA2, ERO1A, ETV6, EXT1, FABP5, FABP5P7, FAM107B, FAM13B, FAM171A1, FAM178B, FARP1, FAT1, FBLIM1, FHL2,
FJX1, FLNA, FLNB, FOSL1, FOSL2, FOXO1, FRAS1, FUT8, FUT9, FYN, GADD45A, GALNT6, GBE1, GBP2, GEM, GPC6, GRAMD1A, GRAMD2B, GSTM3, HACD1, HEG1, HLA-DRB1, HOMER3, HPCAL1, HSPB8,
IBTK, IFFO2, IGF2BP2, ILK, INHBB, IPO5, IRAK2, IRX4, ITCH, ITGAV, ITGB1, ITPK1, KCNJ3, KLF5, KPNA4, KRT17, L1CAM, LCP1, LIN7A, LOXL2, LPP, LRIG3, LXN, LYSMD2, MAP1B,
MBNL2, MECOM, MED13L, MET, MGLL, MICAL2, MITF, MLF1, MST1R, MTHFD1L, MXD1, MYADM, MYEOV, MYH9, MYO5A, NABP1, NAV2, NETO2, NR2C2, NRP1, NUAK1, NUP210, OSMR, P2RX5, PADI2,
PALLD, PALS2, PCOLCE2, PDE5A, PDGFB, PDLIM1, PDLIM5, PDLIM7, PDSS1, PDZRN3, PFKP, PIEZO1, PIK3CD, PIM1, PLAU, PLEKHO1, PLIN2, PLS1, PNMA1, PNP, PPARGC1B, PPP1R15A, PRSS22, PTER, PTGER2,
PTGES, PTK2B, PYGL, PYGO1, QARS, QPCT, RAB32, RAI14, RAP2B, RASA3, RASAL2, RASD1, RASGRP1, RGS16, RHOA, RHOBTB3, RIMS4, RNF223, RP11-1223D19.5, RP11-468E2.1, RSU1, RTKN, RTL5, RUSC2, S100A16,
S1PR3, SALL4, SAMD4A, SBNO2, SCAP, SEMA7A, SERPINE1, SGPP2, SHB, SLC16A1, SLC16A2, SLC7A11, SLC7A5, SMG1P3, SMPDL3B, SNAI2, SPANXA1, SPANXA2, SPOCD1, SRGAP1, STAMBPL1, STC2, STK39, STON2, SYNM,
TAGLN, TARS1, TBX3, TGFB2, TGFBI, TGIF2-RAB5IF, TMEM132A, TMEM158, TNFAIP8, TNFRSF10A, TPM1, TPM4, TRAK1, TRIM47, TRIO, TSC22D2, TSPAN14, UBA3, UPF2, UQCRC1, VEGFA, ZIC2, ZNF462, ZNF827, ZYX
